Increased/decreased resistance to virus in A549-SunTag ACE2, Virus: SARS-CoV-2 (isolate USA-WA1/2020) 3.0 MOI
Homo sapiens, BioGRID ORCS

A doxycline-inducible CRISPRa activation screen focused on 414 interferon-stimulated genes was performed to identify antiviral and proviral genes in  A549-SunTag ACE2 lung cancer cells exposed to SARS-CoV-2. A negative beta score indicates a proviral gene and a positive beta score indicates an antiviral gene.

Cells: A549-SunTag ACE2 (Lung Cancer Cell Line)
Setup: Virus Exposure, 72 Hours, Virus: SARS-CoV-2 (isolate USA-WA1/2020) 3.0 MOI
Phenotype: response to virus
Library: Modified Calabrese Library (414 interferon-stimulated genes) (Danziger, 2021) (CRISPRa, activation, dCas9-SunTag-P2A-HygR)
Format: Pool, positive and negative selection
Genes scored: 414
Analysis: MAGeCK-MLE
Study: Danziger O (2022), PMID 35421191

Hits (16):
- TNFRSF10A (TNF receptor superfamily member 10a): Beta Score -1.08
- CDKN1A (cyclin dependent kinase inhibitor 1A): Beta Score -0.84
- TNFSF10 (TNF superfamily member 10): Beta Score -0.748
- CTSL (cathepsin L): Beta Score -0.664
- BCL2L14 (BCL2 like 14): Beta Score -0.518
- TF (transferrin): Beta Score -0.414
- TAP1 (transporter 1, ATP binding cassette subfamily B member): Beta Score -0.401
- SQLE (squalene epoxidase): Beta Score -0.399
- TREX1 (three prime repair exonuclease 1): Beta Score -0.391
- MTHFD2L (methylenetetrahydrofolate dehydrogenase (NADP+ dependent) 2 like): Beta Score -0.366
- CDK18 (cyclin dependent kinase 18): Beta Score 0.297
- ZNFX1 (zinc finger NFX1-type containing 1): Beta Score 0.364
- PDGFRL (platelet derived growth factor receptor like): Beta Score 0.431
- LY6E (lymphocyte antigen 6 family member E): Beta Score 0.455
- OAS1 (2'-5'-oligoadenylate synthetase 1): Beta Score 0.599
- CD74 (CD74 molecule): Beta Score 0.653
